# BATF3 (DataSet_03_022)

Organism: Homo sapiens
Source: KnockTF
Method: differential expression after knockdown or knockout of a transcription factor or cofactor; direction is not given

Most changed genes, in the source's order (500):
EGR1, SERPINB2, BATF3, FAM78B, CD244, CFAP57, IL31, S1PR1, CTH, PTPRC, CA2, INHBE, FOS, S100A4, CDKN1A, SLC26A4, TRIM29, CCNA1, RAB33A, SERINC1, PRPH, CASP7, MARCO, SPP1, TRAF3IP2,
KLHL4, HEPHL1, GZMH, DNAJC5G, IDO1, CNN2, SLC7A11, CCL3, IFT38, DDIT3, SDC2, ITGA6, SPANXN2, G3BP2, GPR171, HOMER2, MYO10, BACH2, LINC02909, TLE3, RGS1, SESN2, RPS6KA6, SAXO4, RGS13,
TUBE1, BCL2A1, EAF2, TAS2R30, CFAP263, RFK, CFAP184, XIRP1, GEM, CACNA2D3, ABCA11P, H2BC17, KIF21B, PTPN22, KHDRBS3, TP53INP1, JMY, FBXO15, IER3, CDK6, CLIC2, ARL13A, LRTM1, IFT54, ZNF675,
SLC25A2, ANKRA2, BCL11B, LAMA2, FAM3C, SLC26A9, TPSD1, RIPK2, NHERF2, RLN1, OR52I1, KRTAP27-1, OR1L3, UST, DUSP5, EDDM3B, ATP11A, FCRL3, ANK1, CEBPB, GNG4, MYH8, RFESD, THAP9, DNMT3L,
ADGRD2, PIK3C2G, CDR1, COX4I2, CWH43, FAR2, WT1, CLDN6, BHLHE41, CD163, IL13RA2, GDPD2, BARX1, HSPA6, KCNV2, PLEK2, SV2C, EML5, SOWAHB, TRIM64, PM20D1, OR4C6, KRTAP26-1, PIM2, TLR3,
CD68, SEPHS1, GSX2, TTC28, PROX2, BCHE, KHDC3L, ZBBX, GMFG, HBQ1, ENTPD1, MAB21L1, GARIN5A, PRAMEF12, ARX, OASL, PDCL2, CALD1, DKK1, H3C4, TNF, NOD2, ZSWIM5, LIG4, PNPLA3,
ALOX5AP, IL5, REPS2, ZIM2, RASL11A, ODF1, ZNF273, COPS7A, ERGIC2, AASDHPPT, C6orf58, EFCAB12, SLC24A3, SNORA56, RBM11, GNMT, RGS21, WNT11, OR2H1, NKG7, RASIP1, ABCA13, TNS1, EEFSEC, GUCY1A2,
CPEB4, SLC22A1, PPARG, KIAA1958, TBX21, BHLHE22, JUN, MSLN, CCL20, ACADSB, DAPL1, RPS6KA2, ADIRF, MICAL2, ARRDC3, ADGRL2, GALNT3, TNFAIP6, PGAM2, CHAC2, ACTRT2, PIWIL2, CAMKK1, PLD3, SPAG1,
ZBTB32, OSTCP1, VN1R1, LOC652276, SOCS2, SNORA70C, CXCL16, ADM, TMEM200A, LGALS12, TIAM1, TSACC, RAMP1, OTOP3, DUSP2, RGS16, OPTC, PHLDA1, SNX16, TNFRSF9, OSTM1, PLPPR3, BCAT1, ASZ1, CCNB1IP1,
MMP3, ZNF780B, L3MBTL3, KIR3DP1, GPR37, HYAL3, SLC5A4, CLEC2B, H2AC1, STAT5B, SELENOM, FAM110C, NKX2-6, OR1A2, PHOX2A, S1PR3, SLC44A1, LGMN, GLI3, PCDHGB5, SELL, GADD45A, COQ10B, FOXC2, PELI1,
GSTT1, ANKRD49, EBF4, OR4F15, IQCB1, DDIT4, TSPAN7, CRH, JCHAIN, HOXA1, MYO1A, CYP8B1, RLN2, DCAF13, PRX, CENPK, SCN10A, CFAP107, ZFP36, SEMA3A, PROX1, FHIP1B, CSTA, VPS37B, GXYLT2,
HOOK2, OR4D9, RPA4, BTBD19, GCAT, CLDN14, ETV5, CORO6, WDFY3, CHST2, LOC91316, ANXA1, TMEM145, SERPINB10, CABP4, JAM2, SYTL1, DKKL1, COL2A1, RGS9BP, TTLL1, TESMIN, PLAU, PDE9A, VWC2L,
TMEM156, TMEM74, CENPQ, KIAA0232, CCDC144NL, VWA5B2, OR4K5, GNPNAT1, CSRNP1, FSD2, GKN1, CTBS, KLF10, WIPI1, OR2AG1, TMEM167A, METTL18, TNFRSF17, PACSIN3, TSPAN8, CHUK, OR10H2, POPDC2, C6orf15, LACC1,
SCP2D1, YOD1, PRRX2, PSG11, ZNF283, KSR2, SLC41A2, MCM5, TVP23A, RP2, SPATA31E1, SYNE3, SMARCD3, KRTAP10-3, ATF3, ANGPTL6, IL17REL, RNASE12, PCDHA4, GALNT10, ZNF432, GPR143, C1QL4, ZNF25, CC2D2A,
MAP1LC3A, KCNK13, ARFGEF3, KRT76, CAPN12, IL17RA, VESTAR, RAB33B, SPMIP6, KLK6, KCNN2, GOT1, ZNF236, GPRASP2, SH3KBP1, AICDA, H4C16, SLC43A3, CCDC184, PIGW, ARL5B, ELF5, RBM34, TPCN2, SPACA9,
ANGPT2, SAMD5, GRIP1, ACSF2, LNP1, TCEA2, PAG1, TUBB8, GBP3, RGCC, ADAMTS10, CCDC60, CYP27A1, KRT26, GPR52, TSPAN12, FAT1, TMEM65, LINC00235, PYY2, HOMER3, RFTN1, PCDHA13, OSTN, ZNF596,
ARMC1, ICAM1, ADPRH, ZFPL1, PAGE3, MARVELD2, COBLL1, CYB5R4, SCTR, NRN1L, MZT1, CRTC1, OR10Q1, TMEM88, C3AR1, CEACAM16, C7orf57, GSTA3, NEURL3, ATF5, PLD1, FOXB1, KRT2, OR10J1, THRB,
PHPT1, TAS2R19, THAP5, GMPR, LOC202181, C5, CLPSL2, RASL10B, AKR1B15, TDH, IFI44, DGCR6L, CCDC122, GCNT4, TCF21, NRN1, RHOU, CCNYL1, DLX3, MIR3667HG, NUCB2, BOLL, LHPP, MYH15, NLRC3,
JUNB, SLC36A4, DDX10, ATP6AP1L, PSTK, AWAT1, SNORA14B, LOC100287902, CNTN1, FAM221B, HTR6, TMEM121, FIGNL2, MITD1, ERBB4, DENND5A, GCKR, UPK1A, GNA14, RBKS, ZNF550, GIMAP2, TEX15, CD274, LY96,
SERTAD1, FBXL13, VPS54, RAB40B, BCKDHA, WEE2, EXOC8, CFAP210, TPMT, FAM24A, PCP2, HOXC10, NT5M, GSE1, SCGB3A1, HIGD1A, TFF2, ADGRD1, APC2, IGIP, TEX19, MAML3, PCDHGC5, AP1S3, MS4A6E
